Organism: Homo sapiens
Source: Enrichr library LINCS L1000 Chem Pert
Set type: genes differentially expressed after treatment with a drug or compound
Resource: https://clue.io/

Up-regulated or higher (121):
- ACTG1 (actin gamma 1)
- ADCY2 (adenylate cyclase 2)
- ADH5 (alcohol dehydrogenase 5 (class III), chi polypeptide)
- AKR1B1 (aldo-keto reductase family 1 member B)
- ANGEL2 (angel homolog 2)
- ANKRA2 (ankyrin repeat family A member 2)
- ANP32A (acidic nuclear phosphoprotein 32 family member A)
- AP2S1 (adaptor related protein complex 2 subunit sigma 1)
- APOE (apolipoprotein E)
- AQP1 (aquaporin 1 (Colton blood group))
- ARHGAP12 (Rho GTPase activating protein 12)
- ARHGAP28 (Rho GTPase activating protein 28)
- ARHGEF3 (Rho guanine nucleotide exchange factor 3)
- ART1 (ADP-ribosyltransferase 1)
- ASRGL1 (asparaginase and isoaspartyl peptidase 1)
- ATP2B1 (ATPase plasma membrane Ca2+ transporting 1)
- ATP2B3 (ATPase plasma membrane Ca2+ transporting 3)
- AVEN (apoptosis and caspase activation inhibitor)
- BAHCC1 (BAH domain and coiled-coil containing 1)
- BAP1 (BRCA1 associated deubiquitinase 1)
- BCLAF1 (BCL2 associated transcription factor 1)
- C11orf71 (chromosome 11 open reading frame 71)
- C1orf115 (chromosome 1 open reading frame 115)
- C2CD5 (C2 calcium dependent domain containing 5)
- C3 (complement C3)
- C5 (complement C5)
- CAP2 (cyclase associated actin cytoskeleton regulatory protein 2)
- CARMIL1 (capping protein regulator and myosin 1 linker 1)
- CCDC59 (coiled-coil domain containing 59)
- CCL25 (C-C motif chemokine ligand 25)
- CCR9 (C-C motif chemokine receptor 9)
- CDC40 (cell division cycle 40)
- CDH3 (cadherin 3)
- CENPS (centromere protein S)
- CEP76 (centrosomal protein 76)
- CHRNA3 (cholinergic receptor nicotinic alpha 3 subunit)
- CLDN7 (claudin 7)
- CNMD (chondromodulin)
- CNPY2 (canopy FGF signaling regulator 2)
- COPZ2 (coat protein complex I subunit zeta 2)
- CROCC (ciliary rootlet coiled-coil, rootletin)
- CTBP2 (C-terminal binding protein 2)
- CUL4B (cullin 4B)
- DAP (death associated protein)
- DCAF10 (DDB1 and CUL4 associated factor 10)
- DKK3 (dickkopf Wnt signaling pathway inhibitor 3)
- DLEC1 (DLEC1 cilia and flagella associated protein)
- DNAH9 (dynein axonemal heavy chain 9)
- ELAC2 (elaC ribonuclease Z 2)
- ELAVL1 (ELAV like RNA binding protein 1)
- EPHA3 (EPH receptor A3)
- EPOR (erythropoietin receptor)
- ERLIN1 (ER lipid raft associated 1)
- EZH2 (enhancer of zeste 2 polycomb repressive complex 2 subunit)
- FAM149B1 (family with sequence similarity 149 member B1)
- FBXL12 (F-box and leucine rich repeat protein 12)
- FBXO9 (F-box protein 9)
- FGF5 (fibroblast growth factor 5)
- FLAD1 (flavin adenine dinucleotide synthetase 1)
- FOXC2 (forkhead box C2)
- FOXRED2 (FAD dependent oxidoreductase domain containing 2)
- GLP2R (glucagon like peptide 2 receptor)
- GNAT3 (G protein subunit alpha transducin 3)
- GPC1 (glypican 1)
- GPR22 (G protein-coupled receptor 22)
- GRID2 (glutamate ionotropic receptor delta type subunit 2)
- GYS1 (glycogen synthase 1)
- H3C11 (H3 clustered histone 11)
- HEMK1 (HemK methyltransferase 1, mitochondrial release factors N(5)-glutamine)
- HLF (HLF transcription factor, PAR bZIP family member)
- HNF4G (hepatocyte nuclear factor 4 gamma)
- HNRNPAB (heterogeneous nuclear ribonucleoprotein A/B)
- HOMER2 (homer scaffold protein 2)
- HSD17B11 (hydroxysteroid 17-beta dehydrogenase 11)
- JPT2 (Jupiter microtubule associated homolog 2)
- JUN (Jun proto-oncogene, AP-1 transcription factor subunit)
- KIF2C (kinesin family member 2C)
- KIF5C (kinesin family member 5C)
- KXD1 (KxDL motif containing 1)
- LAP3 (leucine aminopeptidase 3)
- LIPA (lipase A, lysosomal acid type)
- MAIP1 (matrix AAA peptidase interacting protein 1)
- MNAT1 (MNAT1 component of CDK activating kinase)
- MPC2 (mitochondrial pyruvate carrier 2)
- MPIG6B (megakaryocyte and platelet inhibitory receptor G6b)
- MVB12B (multivesicular body subunit 12B)
- NFATC4 (nuclear factor of activated T cells 4)
- NOSIP (nitric oxide synthase interacting protein)
- NPRL3 (NPR3 like, GATOR1 complex subunit)
- NUSAP1 (nucleolar and spindle associated protein 1)
- PCDH7 (protocadherin 7)
- PKP3 (plakophilin 3)
- PLEKHH3 (pleckstrin homology, MyTH4 and FERM domain containing H3)
- PLOD2 (procollagen-lysine,2-oxoglutarate 5-dioxygenase 2)
- PLP1 (proteolipid protein 1)
- PLS3 (plastin 3)
- PLXDC1 (plexin domain containing 1)
- PLXNA1 (plexin A1)
- PRCP (prolylcarboxypeptidase)
- PRKAG2 (protein kinase AMP-activated non-catalytic subunit gamma 2)
- PTK2B (protein tyrosine kinase 2 beta)
- RECK (reversion inducing cysteine rich protein with kazal motifs)
- RFC2 (replication factor C subunit 2)
- RNASEH2A (ribonuclease H2 subunit A)
- RNF167 (ring finger protein 167)
- SH3BP5 (SH3 domain binding protein 5)
- SLC19A4P (solute carrier family 19 member 4, pseudogene)
- SLC22A1 (solute carrier family 22 member 1)
- SLC30A10 (solute carrier family 30 member 10)
- SLC38A6 (solute carrier family 38 member 6)
- SMNDC1 (survival motor neuron domain containing 1)
- SOS2 (SOS Ras/Rho guanine nucleotide exchange factor 2)
- SPPL2B (signal peptide peptidase like 2B)
- SYK (spleen associated tyrosine kinase)
- TAF4 (TATA-box binding protein associated factor 4)
- TLCD3A (TLC domain containing 3A)
- TRIM13 (tripartite motif containing 13)
- UBE2C (ubiquitin conjugating enzyme E2 C)
- UBQLN2 (ubiquilin 2)
- UTP14A (UTP14A small subunit processome component)
- ZWINT (ZW10 interacting kinetochore protein)

Down-regulated or lower (57):
COL4A3 OGT L1CAM CAPN9 ETF1 DEFB1 FZD7 SGF29 DUSP7 ABHD2 KCNJ12 CLU POU3F3 PSMD10 CRB1 SMYD3 CCL22 DCTN1 CPA2 GAR1 LINC01565 BLNK BLOC1S1 ACTL7A BMAL1
ENSA CARD10 COPB2 ADAM17 GRIN1 ADCY9 HESX1 ASGR1 KCNK5 DPF2 GPAA1 RETREG2 KCND3 CEP68 MIA2 SNX11 ELAVL4 KIR3DL1 KAZALD1 ERG28 COPS7B CYP1A1 DENR RRN3 GABBR2
LINC00472 MELK ITCH KCNK7 YRDC LPAR2 PLCB3

Gene list: CPC006 HCC15 6H-curcubitacin i-10.0
